Gene list: HX 531
Species: Homo sapiens
Database: Harmonizome dataset DeepCoverMOA Drug Mechanisms of Action
Link: https://pubchem.ncbi.nlm.nih.gov/compound/11755040
Set type: drug perturbation
Association: gene-small molecule associations by differential expression of gene following small molecule perturbation
Measurement: protein expression by mass spectrometry

High expression (99):
LRRC58, F5, MT2A, FN1, HBA1, VTN, F2, SERPINE1, MT1X, CCN2, MT1L, C18orf32, ARSB, PPARD, IFRD1, APOE, CD63, MT1E, HAL, ZNF264, CPN1, IGFBP3, CCDC158, HMOX1, CCN1,
PXDN, REPIN1, PLIN2, TFAP4, BRD9, TATDN2, LAMC2, SLC38A2, MARCKS, TIMP3, RBMXL2, DDX60L, BLOC1S4, NIBAN1, ARHGEF6, MTHFD2L, MCL1, BLOC1S3, H1-0, TSSC4, QSOX1, FHL1, PRELID1, COMMD6, SESN2,
HRH1, GPHRA, VASN, MYLK, WTAP, SLC30A1, SLC1A4, UPP1, TADA2A, MIF, ELF4, PROSER1, SLC7A11, WIPI1, IRX4, FOSL1, JDP2, B3GALNT2, PMS1, FAM107B, DERPC, RHOB, LRP5, STC2, HSP90AB3P,
CDC42EP3, SLC44A1, H2AC25, H1-3, SLC61A1, ZYX, H1-5, THBS1, PCBD1, IGFBP2, TRIM16, JUN, SAXO6, AP1S2, UBE2B, SLFN5, ACTN4, SPRED2, PRELID3B, KLF4, DKK1, MICAL2, HGFAC, PPHLN1

Low expression (99):
CENPP ZNF669 HSH2D EPHB3 RAB43 SNX33 NPHP3 ACTBL2 SPRTN LOXL2 KRTCAP3 ZNF691 MCTP2 HOXA10 RTN4RL2 ELF3 RCOR2 PGPEP1 ENDOG MSL3 INPP5J CENPH ARHGEF10L TMBIM6 PIAS3
CORO2B SCD IFIH1 YAP1 ZNF483 ZNF354A BOK TRAF3IP2 TIMM10B GBA2 PCSK9 DAD1 FBXL2 CIAO2B TYRO3 RFFL HCFC2 DHRS3 SF3B5 TAOK2 TMEM9B HSP90AA4P H3C1 ATP5F1D SORT1
YAF2 ELOB FBXL6 HPCAL4 FBXO31 ANP32A PRKX PRR3 SDHC POLR2L NEK4 CYP24A1 ANKRD26 C14orf93 BOLA2 LSM5 KCTD5 LSM3 PRRG1 BCLAF3 ARHGEF17 HDHD3 DSE DCAF5 RNASEH2C
SH3BGRL ANO10 C2orf76 TMEM9 VWA5A GOLGA4 APOBEC3B FDFT1 TMEM41B VSIR SLC39A4 KCTD1 UBXN8 NUTF2 TGFBR1 POMT1 ANP32E ZHX3 NAAA TFPI COX6B1 FEM1A PFKFB1 DCBLD1
